Organism: Homo sapiens
Source: Harmonizome dataset NIBR DRUG-seq U2OS MoA Box Gene Expression Profiles
Set type: drug perturbation
Association: gene-drug perturbation associations by differential expression of gene following drug perturbation
Measurement: gene expression by RNA-seq

Increased expression (37):
- SCNN1A (sodium channel epithelial 1 subunit alpha)
- TRIM56 (tripartite motif containing 56)
- SH3BP4 (SH3 domain binding protein 4)
- PPDPF (pancreatic progenitor cell differentiation and proliferation factor)
- MT1E (metallothionein 1E)
- SERPINE1 (serpin family E member 1)
- RBM3 (RNA binding motif protein 3)
- HSPB1 (heat shock protein family B (small) member 1)
- DDIT4 (DNA damage inducible transcript 4)
- RPL31 (ribosomal protein L31)
- PER1 (period circadian regulator 1)
- MYL6 (myosin light chain 6)
- GMPR (guanosine monophosphate reductase)
- NNMT (nicotinamide N-methyltransferase)
- PRAF2 (PRA1 domain family member 2)
- CLPTM1L (CLPTM1 like)
- MYL9 (myosin light chain 9)
- PDXK (pyridoxal kinase)
- CASTOR1 (cytosolic arginine sensor for mTORC1 subunit 1)
- NDUFS3 (NADH:ubiquinone oxidoreductase core subunit S3)
- PHPT1 (phosphohistidine phosphatase 1)
- TRAP1 (TNF receptor associated protein 1)
- SF3B6 (splicing factor 3b subunit 6)
- SAA2 (serum amyloid A2)
- MT1X (metallothionein 1X)
- CST3 (cystatin C)
- LSM7 (LSM7 homolog, U6 small nuclear RNA and mRNA degradation associated)
- SNRPA (small nuclear ribonucleoprotein polypeptide A)
- MT2A (metallothionein 2A)
- KLHL4 (kelch like family member 4)
- KRT18 (keratin 18)
- MCM5 (minichromosome maintenance complex component 5)
- LAS1L (LAS1 like ribosome biogenesis factor)
- PHACTR3 (phosphatase and actin regulator 3)
- NVL (nuclear VCP like)
- ALPP (alkaline phosphatase, placental)
- GNB2 (G protein subunit beta 2)

Decreased expression (20):
- MRPL14 (mitochondrial ribosomal protein L14)
- NDUFAF2 (NADH:ubiquinone oxidoreductase complex assembly factor 2)
- S100A2 (S100 calcium binding protein A2)
- IER3 (immediate early response 3)
- JPT1 (Jupiter microtubule associated homolog 1)
- PABPC1L (poly(A) binding protein cytoplasmic 1 like)
- KRTAP2-3 (keratin associated protein 2-3)
- TGFBI (transforming growth factor beta induced)
- GLS2 (glutaminase 2)
- ANAPC11 (anaphase promoting complex subunit 11)
- KRT17 (keratin 17)
- ARL4C (ARF like GTPase 4C)
- TMA7 (translation machinery associated 7 homolog)
- PDLIM1 (PDZ and LIM domain 1)
- LAYN (layilin)
- IARS2 (isoleucyl-tRNA synthetase 2, mitochondrial)
- DUSP18 (dual specificity phosphatase 18)
- DPY30 (dpy-30 histone methyltransferase complex regulatory subunit)
- TP53RK (TP53 regulating kinase)
- NME1-NME2 (NME1-NME2 readthrough)

Set: BD-62-ZF67_1uM
Dose=1uM, Halobetasol Propionate, Antiinflammatory Drugs targeting NR3C1 (Novartis, 6918178)
Link: https://pubchem.ncbi.nlm.nih.gov/compound/6918178
